Organism: Homo sapiens
Source: Harmonizome dataset Tahoe Therapeutics Tahoe 100M Perturbation Atlas
Set type: drug perturbation
Association: gene-drug perturbation associations by differential expression of gene following drug perturbation
Measurement: gene expression by RNA-seq

Increased expression (100):
GRAMD1B, EEF2, SLC2A3, ERRFI1, HSP90AB1, TXNRD1, KDM2A, AKAP12, TRIO, RAD51B, PDE4D, USP34, TFPI2, GBE1, MCL1, KTN1, PCBP2, ITGB1, PABPC1, SRGAP1, ASH1L, MARCHF4, BBX, ZCCHC7, ZNF638,
NIPBL, ACTR2, OGA, RTN4, EEF1A1, BNIP3L, PKM, MYH9, ARHGAP5, MSN, UBC, ANO6, NUP58, BRAF, TBC1D5, KPNA4, NF1, MMP12, XPOT, STRN, PRKCE, RAB7A, HSPA8, NCAPD2, KMT2C,
YES1, PNN, UBA6, MKLN1, TAB2, JMJD1C, ITGA2, WNK1, PATJ, WDPCP, KDM7A, MAP4, PIP5K1A, HIVEP2, MAP3K2, DLGAP5, CTTN, KMT2A, PER1, RUSC2, BIRC6, EML4, PPP3CA, ENO1, PDE4B,
ADAM9, PGK1, MED13L, PPME1, ZBTB1, PPFIA1, TFDP2, MYPN, UBR5, ATXN2, CDK19, TNKS, GLG1, ENAH, SAMD4A, MDM2, KIAA1328, CAMKMT, TAS2R14, MED13, MCTP1, RERE, ZFC3H1, BCKDHB, TRIP12

Decreased expression (100):
- PTMA (prothymosin alpha)
- HSPA5 (heat shock protein family A (Hsp70) member 5)
- TMSB10 (thymosin beta 10)
- GAPDH (glyceraldehyde-3-phosphate dehydrogenase)
- RPL23 (ribosomal protein L23)
- YBX1 (Y-box binding protein 1)
- RPS19 (ribosomal protein S19)
- VIM (vimentin)
- RPL35A (ribosomal protein L35a)
- HSP90AA1 (heat shock protein 90 alpha family class A member 1)
- RPLP1 (ribosomal protein lateral stalk subunit P1)
- RPS8 (ribosomal protein S8)
- EIF5B (eukaryotic translation initiation factor 5B)
- NPM1 (nucleophosmin 1)
- GNAS (GNAS complex locus)
- RPL12 (ribosomal protein L12)
- AHNAK (AHNAK nucleoprotein)
- TPR (translocated promoter region, nuclear basket protein)
- HSP90B1 (heat shock protein 90 beta family member 1)
- OSMR (oncostatin M receptor)
- RPS21 (ribosomal protein S21)
- FNDC3B (fibronectin type III domain containing 3B)
- RPL26 (ribosomal protein L26)
- TPT1 (tumor protein, translationally-controlled 1)
- FTL (ferritin light chain)
- YWHAB (tyrosine 3-monooxygenase/tryptophan 5-monooxygenase activation protein beta)
- MT2A (metallothionein 2A)
- RPL34 (ribosomal protein L34)
- RPL37A (ribosomal protein L37a)
- DNAH14 (dynein axonemal heavy chain 14)
- WWOX (WW domain containing oxidoreductase)
- NCOA7 (nuclear receptor coactivator 7)
- ZNFX1 (zinc finger NFX1-type containing 1)
- RPL11 (ribosomal protein L11)
- NACA (nascent polypeptide associated complex subunit alpha)
- RPL17-C18orf32 (RPL17-C18orf32 readthrough)
- RPS12 (ribosomal protein S12)
- NAP1L1 (nucleosome assembly protein 1 like 1)
- RPL27 (ribosomal protein L27)
- RPS24 (ribosomal protein S24)
- DNAJC5 (DnaJ heat shock protein family (Hsp40) member C5)
- RPS27 (ribosomal protein S27)
- RPL36 (ribosomal protein L36)
- RPL19 (ribosomal protein L19)
- SHANK2 (SH3 and multiple ankyrin repeat domains 2)
- ATP5F1E (ATP synthase F1 subunit epsilon)
- RRBP1 (ribosome binding protein 1)
- RPL31 (ribosomal protein L31)
- RPS14 (ribosomal protein S14)
- RPS3 (ribosomal protein S3)
- FTH1 (ferritin heavy chain 1)
- SERBP1 (SERPINE1 mRNA binding protein 1)
- RPS29 (ribosomal protein S29)
- RPS6 (ribosomal protein S6)
- RBBP6 (RB binding protein 6, ubiquitin ligase)
- EIF2S2 (eukaryotic translation initiation factor 2 subunit beta)
- SF3B2 (splicing factor 3b subunit 2)
- RPS20 (ribosomal protein S20)
- DCUN1D4 (defective in cullin neddylation 1 domain containing 4)
- ASAP1 (ArfGAP with SH3 domain, ankyrin repeat and PH domain 1)
- MYL12B (myosin light chain 12B)
- RPS27A (ribosomal protein S27a)
- RPL37 (ribosomal protein L37)
- RPL13A (ribosomal protein L13a)
- ANKS1B (ankyrin repeat and sterile alpha motif domain containing 1B)
- RPL18 (ribosomal protein L18)
- RPL36A (ribosomal protein L36a)
- RPL9 (ribosomal protein L9)
- RBM39 (RNA binding motif protein 39)
- H1-0 (H1.0 linker histone)
- RPL30 (ribosomal protein L30)
- HMGA1 (high mobility group AT-hook 1)
- LDHB (lactate dehydrogenase B)
- DNAJA1 (DnaJ heat shock protein family (Hsp40) member A1)
- GTPBP4 (GTP binding protein 4)
- LGALS12 (galectin 12)
- GNB1 (G protein subunit beta 1)
- HNRNPA2B1 (heterogeneous nuclear ribonucleoprotein A2/B1)
- RPLP2 (ribosomal protein lateral stalk subunit P2)
- ANP32B (acidic nuclear phosphoprotein 32 family member B)
- RPS13 (ribosomal protein S13)
- SEC61G (SEC61 translocon subunit gamma)
- TOP1 (DNA topoisomerase I)
- ZCRB1 (zinc finger CCHC-type and RNA binding motif containing 1)
- ARID4B (AT-rich interaction domain 4B)
- TBC1D32 (TBC1 domain family member 32)
- PRH1 (proline rich protein HaeIII subfamily 1)
- DDIT3 (DNA damage inducible transcript 3)
- GSTP1 (glutathione S-transferase pi 1)
- SSB (small RNA binding exonuclease protection factor La)
- RAD21 (RAD21 cohesin complex component)
- RPS25 (ribosomal protein S25)
- ATRX (ATRX chromatin remodeler)
- DEK (DEK proto-oncogene)
- CSDE1 (cold shock domain containing E1)
- HIF1A (hypoxia inducible factor 1 subunit alpha)
- DIDO1 (death inducer-obliterator 1)
- CD55 (CD55 molecule (Cromer blood group))
- PPIG (peptidylprolyl isomerase G)
- IARS1 (isoleucyl-tRNA synthetase 1)

Set: Cinacalcet_NCI-H23
Cinacalcet perturbation in NCI-H23 cell line (Tahoe Therapeutics)
